Organism: Homo sapiens
Source: Enrichr library LINCS L1000 Chem Pert
Set type: genes differentially expressed after treatment with a drug or compound
Resource: https://clue.io/

Up-regulated or higher (63):
- SSR4 (signal sequence receptor subunit 4)
- ESD (esterase D)
- QPCT (glutaminyl-peptide cyclotransferase)
- PLAC8 (placenta associated 8)
- EIF5A (eukaryotic translation initiation factor 5A)
- ISG15 (ISG15 ubiquitin like modifier)
- RBP1 (retinol binding protein 1)
- AMZ2 (archaelysin family metallopeptidase 2)
- GPX3 (glutathione peroxidase 3)
- EMX2 (empty spiracles homeobox 2)
- CCL20 (C-C motif chemokine ligand 20)
- MTUS1 (microtubule associated scaffold protein 1)
- IFITM1 (interferon induced transmembrane protein 1)
- AKAP1 (A-kinase anchoring protein 1)
- LGR5 (leucine rich repeat containing G protein-coupled receptor 5)
- LTA4H (leukotriene A4 hydrolase)
- ASCL1 (achaete-scute family bHLH transcription factor 1)
- CLDN3 (claudin 3)
- CKLF (chemokine like factor)
- IFI27 (interferon alpha inducible protein 27)
- SRC (SRC proto-oncogene, non-receptor tyrosine kinase)
- IL13RA2 (interleukin 13 receptor subunit alpha 2)
- SCD (stearoyl-CoA desaturase)
- PECAM1 (platelet and endothelial cell adhesion molecule 1)
- LPL (lipoprotein lipase)
- NMU (neuromedin U)
- EGR1 (early growth response 1)
- IFI6 (interferon alpha inducible protein 6)
- TSPAN7 (tetraspanin 7)
- COL1A2 (collagen type I alpha 2 chain)
- SAT1 (spermidine/spermine N1-acetyltransferase 1)
- MFAP2 (microfibril associated protein 2)
- ACKR3 (atypical chemokine receptor 3)
- PRKCI (protein kinase C iota)
- SLC26A2 (solute carrier family 26 member 2)
- ALDH3A2 (aldehyde dehydrogenase 3 family member A2)
- AQP1 (aquaporin 1 (Colton blood group))
- PAM (peptidylglycine alpha-amidating monooxygenase)
- TPD52 (tumor protein D52)
- PRKCH (protein kinase C eta)
- IL1B (interleukin 1 beta)
- CA12 (carbonic anhydrase 12)
- IFITM3 (interferon induced transmembrane protein 3)
- ST6GALNAC2 (ST6 N-acetylgalactosaminide alpha-2,6-sialyltransferase 2)
- OPHN1 (oligophrenin 1)
- HLA-DQB1 (major histocompatibility complex, class II, DQ beta 1)
- CD200 (CD200 molecule)
- LGALS3BP (galectin 3 binding protein)
- C3 (complement C3)
- LSM5 (LSM5 homolog, U6 small nuclear RNA and mRNA degradation associated)
- USP7 (ubiquitin specific peptidase 7)
- MMP7 (matrix metallopeptidase 7)
- MYO5C (myosin VC)
- IGFBP2 (insulin like growth factor binding protein 2)
- MECOM (MDS1 and EVI1 complex locus)
- PPT1 (palmitoyl-protein thioesterase 1)
- BHLHE40 (basic helix-loop-helix family member e40)
- RPL26L1 (ribosomal protein L26 like 1)
- PRAME (PRAME nuclear receptor transcriptional regulator)
- SLC39A4 (solute carrier family 39 member 4)
- STOM (stomatin)
- CCNA1 (cyclin A1)
- TICAM1 (TIR domain containing adaptor molecule 1)

Down-regulated or lower (121):
KEAP1, RGS2, RGS1, FEM1B, DNAJB1, CRIP1, ADM, SERTAD2, TLR4, KLHL9, KDM3A, ABL1, SGK1, AXIN1, SASH1, CDCA4, LDHB, ZFP36L2, PDGFA, CCNG2, NOTCH2, SOX4, CCNF, CCNA2, MARCKS,
YKT6, HOXA5, WIPF2, PTN, CBLB, GREM1, DYRK2, ADRB2, TCN1, MGAT2, BASP1, ARID4B, DUSP1, COL1A1, CCL5, DDIT4, ARID5B, GAS1, DUSP5, ZEB2, WEE1, PLK2, BTG1, SUV39H1, EIF5,
DST, KRT14, BCOR, ZBTB16, FOSL2, ZMIZ1, FZD7, SPOCK1, KRAS, PTGER4, MCL1, PTX3, AHNAK, SCGB2A2, AHR, MYBL1, GAREM1, RARRES1, MYC, UAP1, TARP, RORA, THBS1, H2AX, SLC2A3,
TFAP2A, CDC25A, AURKB, TUBB2A, GPNMB, ETNK1, KLF4, HMOX1, G3BP1, TGIF1, GATA3, APOLD1, HNRNPDL, WT1, GPR137B, TUBB4B, HILPDA, NFIL3, NR4A3, TIPARP, TLE4, PXDC1, MATN2, GZMB, DUSP2,
JUN, SLC61A1, KLF6, JMJD6, CCND2, ADO, PFKFB3, TCF7L2, CXCL11, TGFBR3, TBX3, CITED2, SNAP25, TUBB3, SPRED2, ANPEP, MED21, IER5, GZMH, FHL2, BCL6

Gene list: LJP006 HME1 3H-PHA-793887-3.33
